Organism: Homo sapiens
Source: Harmonizome dataset Tahoe Therapeutics Tahoe 100M Perturbation Atlas
Set type: drug perturbation
Association: gene-drug perturbation associations by differential expression of gene following drug perturbation
Measurement: gene expression by RNA-seq

Increased expression (100):
- CES1 (carboxylesterase 1)
- FTH1 (ferritin heavy chain 1)
- CAMTA1 (calmodulin binding transcription activator 1)
- GPATCH2L (G-patch domain containing 2 like)
- MKI67 (marker of proliferation Ki-67)
- NPC1 (NPC intracellular cholesterol transporter 1)
- DTNA (dystrobrevin alpha)
- ADGRF1 (adhesion G protein-coupled receptor F1)
- PHLDA1 (pleckstrin homology like domain family A member 1)
- FNIP1 (folliculin interacting protein 1)
- WDR26 (WD repeat domain 26)
- AGO2 (argonaute RISC catalytic component 2)
- RNF169 (ring finger protein 169)
- KLRD1 (killer cell lectin like receptor D1)
- WDR49 (WD repeat domain 49)
- RABGEF1 (RAB guanine nucleotide exchange factor 1)
- RUNX1 (RUNX family transcription factor 1)
- NEK7 (NIMA related kinase 7)
- CAB39 (calcium binding protein 39)
- MYO6 (myosin VI)
- SS18 (SS18 subunit of BAF chromatin remodeling complex)
- OGA (O-GlcNAcase)
- CDK19 (cyclin dependent kinase 19)
- PRELID2 (PRELI domain containing 2)
- ESCO1 (establishment of sister chromatid cohesion N-acetyltransferase 1)
- AGFG1 (ArfGAP with FG repeats 1)
- KIAA1328 (KIAA1328)
- HELB (DNA helicase B)
- MYO1B (myosin IB)
- GPAT3 (glycerol-3-phosphate acyltransferase 3)
- GAK (cyclin G associated kinase)
- N4BP1 (NEDD4 binding protein 1)
- SLC35F5 (solute carrier family 35 member F5)
- GIGYF2 (GRB10 interacting GYF protein 2)
- DCUN1D2 (defective in cullin neddylation 1 domain containing 2)
- GCLM (glutamate-cysteine ligase modifier subunit)
- SREBF2 (sterol regulatory element binding transcription factor 2)
- RNF19A (ring finger protein 19A, RBR E3 ubiquitin protein ligase)
- KPNA4 (karyopherin subunit alpha 4)
- PHC3 (polyhomeotic homolog 3)
- BLTP1 (bridge-like lipid transfer protein family member 1)
- PTGS2 (prostaglandin-endoperoxide synthase 2)
- SMAD4 (SMAD family member 4)
- UBR4 (ubiquitin protein ligase E3 component n-recognin 4)
- CCNG2 (cyclin G2)
- RTN4 (reticulon 4)
- ZBTB1 (zinc finger and BTB domain containing 1)
- MGST1 (microsomal glutathione S-transferase 1)
- OGT (O-linked N-acetylglucosamine (GlcNAc) transferase)
- LYSMD3 (LysM domain containing 3)
- ZBTB44 (zinc finger and BTB domain containing 44)
- BET1 (Bet1 golgi vesicular membrane trafficking protein)
- RAP2B (RAP2B, member of RAS oncogene family)
- NFIB (nuclear factor I B)
- ZBTB20 (zinc finger and BTB domain containing 20)
- SPRED2 (sprouty related EVH1 domain containing 2)
- NFXL1 (nuclear transcription factor, X-box binding like 1)
- BSDC1 (BSD domain containing 1)
- CHIC2 (cysteine rich hydrophobic domain 2)
- KLC1 (kinesin light chain 1)
- METTL15 (methyltransferase 15, mitochondrial 12S rRNA N4-cytidine)
- ZC3H11A (zinc finger CCCH-type containing 11A)
- TBC1D22A (TBC1 domain family member 22A)
- COX16 (cytochrome c oxidase assembly factor COX16)
- LVRN (laeverin)
- RAB8B (RAB8B, member RAS oncogene family)
- RUBCN (rubicon autophagy regulator)
- RB1CC1 (RB1 inducible coiled-coil 1)
- MAP2K4 (mitogen-activated protein kinase kinase 4)
- TNKS2 (tankyrase 2)
- PIGG (phosphatidylinositol glycan anchor biosynthesis class G (EMM blood group))
- CPEB2 (cytoplasmic polyadenylation element binding protein 2)
- GNAI3 (G protein subunit alpha i3)
- SOS2 (SOS Ras/Rho guanine nucleotide exchange factor 2)
- NIPA1 (NIPA magnesium transporter 1)
- PTPN1 (protein tyrosine phosphatase non-receptor type 1)
- CRTC3 (CREB regulated transcription coactivator 3)
- PRKRIP1 (PRKR interacting protein 1)
- ITGB5 (integrin subunit beta 5)
- KDM2A (lysine demethylase 2A)
- NGLY1 (N-glycanase 1)
- APOLD1 (apolipoprotein L domain containing 1)
- COPA (coat protein complex I subunit alpha)
- STK4 (serine/threonine kinase 4)
- PRMT9 (protein arginine methyltransferase 9)
- SLC5A3 (solute carrier family 5 member 3)
- ZFC3H1 (zinc finger C3H1-type containing)
- GAN (gigaxonin)
- MAEA (macrophage erythroblast attacher, E3 ubiquitin ligase)
- DDX6 (DEAD-box helicase 6)
- LPCAT2 (lysophosphatidylcholine acyltransferase 2)
- BTAF1 (B-TFIID TATA-box binding protein associated factor 1)
- CAPZA1 (capping actin protein of muscle Z-line subunit alpha 1)
- ARGLU1 (arginine and glutamate rich 1)
- CYP1B1 (cytochrome P450 family 1 subfamily B member 1)
- MARF1 (meiosis regulator and mRNA stability factor 1)
- GRK3 (G protein-coupled receptor kinase 3)
- PNISR (PNN interacting serine and arginine rich protein)
- SLC6A6 (solute carrier family 6 member 6)
- FBXL5 (F-box and leucine rich repeat protein 5)

Decreased expression (100):
GAPDH, TMSB10, EGFR, ERO1A, ASPH, HSP90B1, THSD4, PTPRM, PTMA, CEACAM6, ANXA2, CAV1, PKM, ACTG1, LDHA, FNDC3B, FTL, CXCL8, S100A10, ENO1, CD55, HSP90AA1, GRAMD1B, LMO7, HSPA5,
EGR1, KRT18, ARIH1, RPS3, CEACAM5, LOC112694756, SEC61G, PDE4D, SEMA3C, STC1, KRT7, CST3, NDRG1, INTS6, CALM1, IGFBP5, MT2A, CCND1, RPLP1, DSPP, H1-0, PITPNC1, FAM13A, HSP90AB1, ATP1B1,
RPL35A, SCEL, TPT1, ATP2B1, RPL37A, PHLDB2, ITGB1, EGLN3, TPM4, SHANK2, BZW1, PGK1, MYOF, AKAP12, RPS25, LPP, SLC38A2, SLC38A1, MYO1E, RNF213, AHNAK, MORF4L2, IFI6, PDLIM5, YWHAZ,
HDLBP, LAMC2, B2M, GPRC5A, TPD52, RPS24, EMP1, MACF1, RPS12, RPS8, GNAS, RPL19, PABPC1, SLTM, RPL31, CANX, PARD3, IGFBP3, IER3, EFNA5, CPE, RPL11, KCNMA1, S100P, S100A6

Set: Sunitinib_NCI-H1573
Sunitinib perturbation in NCI-H1573 cell line (Tahoe Therapeutics)
